Organism: Homo sapiens
Source: Harmonizome dataset CM4AI KOLF21J CRISPRi Gene Perturbation Atlas
Set type: gene perturbation
Association: gene-gene perturbation associations by differential expression of gene A following perturbation of gene B
Measurement: gene expression by RNA-seq

Increased expression (304):
SH2D6, LCT, XIRP2, NUTM2F, CRYBA4, ZNF396, SLITRK1, FAM163A, ZNF222, PCDHB9, SPATA25, SPATA20, MBLAC1, HCK, SULT1A2, SYT15, HGD, SMIM41, ZNF534, OXCT2, CARD14, ANGPT4, CFB, ACTL8, SPMIP4,
FAM240C, MAP3K4-AS1, ART3, NPR2, PKP3, INHBC, CD6, TMEM151A, CNTNAP4, CSRP3, PRSS41, RXFP2, RSPH6A, PRELP, PGAM2, FGL1, PROKR2, TREM2, PLIN4, UGT1A7, NAPSA, SCN2B, NOD2, PDZD7, SHISA7,
KHDC3L, DIO1, SREBF1, CLEC5A, F2, SYCE3, S100A1, GNRHR, SLC44A4, CORO6, CPLX1, GJB7, LRRC10B, GMFG, PAX9, PAX6, FAM156B, CEP295NL, TNFSF10, TNIP3, KCNRG, FBLN5, ANKRD34A, PTGFR, THRSP,
CXCL2, ZSCAN20, ITIH2, ENPP3, LOC114841035, STING1, PCDHGA9, OTOA, RCAN3, C9orf78, GPR35, PNLIPRP2, LDB3, SPI1, SPRR2A, LMNTD2, GPR37L1, IMPG1, ANGPTL8, CFAP65, CIMAP1A, SPEGNB, NOTCH2NLB, LOC122526780, SMIM43,
GLYATL1B, CFAP276, MEIOSIN, H2BC3, MPIG6B, CIROP, JAML, CFAP119, ABCA8, CNTN5, GYG2, DMBX1, TACSTD2, NPIPB9, NXPE1, RHOXF1, PRB2, PCDHA6, ELAVL4, NKX3-1, KLK1, CYP26C1, TBX22, OVGP1, ZNF575,
KCNAB3, LTF, GDF6, HAL, PLEK2, PABPC1L2B, VCX3A, OVOL1, PRR4, C1QTNF7, C1QTNF3, TBX5, SCIMP, TFEB, COL19A1, IBTK, LRRC36, PIH1D2, GET4, DCLK3, CDHR5, SLC32A1, GOLGA6B, SCT, ADAM8,
SLC52A1, NIPAL4, CDH15, TNFRSF21, IRGM, KLHL6, CST2, EXTL1, APOM, SPTBN5, PDCL2, NPPA, GAL3ST2, MAGEA2B, GFI1B, CCL27, CCL25, KCNK4, CH25H, CT55, RNF112, TTC9B, BAHCC1, AKR7A3, RIBC1,
RIN2, CITED1, FAM151A, ETV3L, CEND1, PLA2G5, TTC22, NPM2, GOLGA8K, GALNTL5, SIDT1, DAPL1, PRH2, PRSS33, CRHR1, COX7B2, ZC3HC1, SCD5, FBXO40, NTF4, TEX12, MDGA1, PRPH, PRR35, KCNV1,
TF, EPHA3, CFI, CCDC83, OR51I2, SHISA3, IFITM10, AMDHD1, CLEC2B, TTC36, TEX35, TNS2, TEX30, GFRA3, PM20D1, OR2H2, DCAF17, TMEM88, MAFA, FXYD2, FAM199X, ACADS, IRX4, OTX1, CNDP2,
NEUROD1, LOXL4, C5orf46, NLRP1, POPDC2, GALNT15, SLC10A4, KPNA7, CYP2C19, ITPKA, PRSS55, SLC5A3, ACSM1, PLGLB1, BCAS1, C9orf57, CD86, CD80, ABHD1, CWC15, GALR1, CMTM7, STT3B, TTC9C, CXCR2,
SCART1, FBXO43, DNMT3B, RALGDS, ALKBH8, PLCB2, PORCN, SETD1A, MTF1, STAP2, ADH4, CD70, BTN3A2, NCLN, NSF, KDM5A, TOR1AIP2, AFTPH, GNG3, RPL36AL, CIAO2B, SRP54, DRC4, ANAPC11, TPR,
SDC4, SNAP23, SPINT2, TM2D2, RNF20, ENOX2, LIFR, UGDH, GTF2I, PARP6, MSANTD2, CRYBG3, ATG7, CEP120, TTYH3, KPNA4, NAV1, RP9, ATPAF2, SLC35D4, LY75, AFAP1, NXPH1, METTL22, IFI30,
SUPT5H, TRO, ZNF865, PLCB1

Decreased expression (158):
PLAU, IL17RE, ARPIN, FAAP100, POLR1E, HAPLN1, SLC24A4, MRC2, CCDC138, ATP5ME, UIMC1, SLC37A3, ZNF827, FBXO4, UQCRHL, SLC34A2, LARS2, MRPL51, MRPL52, SLC5A12, DRC3, MEIOB, TMC1, SLIT1, PCBD2,
MYL5, SPAG1, EPHB6, NCF2, USP27X, NDST3, PKHD1, MAP6D1, XKRX, PROC, VASN, CC2D1B, BEND4, CIAO3, C1QTNF12, MYO18B, PABPC1L2A, MTMR4, ZFP57, SEMA6C, SLC6A9, CYB5R4, RETSAT, KLHL34, C7orf78,
ZNF99, FGFRL1, TEX46, KCNF1, GNG5, SKAP1, KLHDC8A, SUPT20H, TAPBPL, SLC14A2, ACSF2, TM7SF3, NICN1, VPS51, S100Z, ZNF274, JSRP1, DENND1A, EIF4E2, STOM, CLIC6, DSEL, JUP, AGRN, ALOX12B,
EPO, PCSK7, PAQR9, CRYZL1, ESYT1, SLC25A28, RPL11, DPY30, NT5DC2, UQCRH, PUSL1, MPDZ, ZNF445, RPS10, HAX1, TOX4, GSTA4, NR3C1, C2CD3, GSTP1, L3MBTL4, NALF2, POU6F1, RHOT1, NSA2,
THEMIS2, NKIRAS2, CWC25, PDE3B, PER2, TPH2, UCKL1, RAB24, FNDC3B, DNALI1, OTUD1, BAMBI, CNGB3, GADD45G, SPC24, BLTP3A, HSF2, HBP1, DCTN3, ADCY5, RPL28, SLC37A4, MARCKSL1, C4orf46, ZNF512B,
ELAPOR2, PRDX6, WIPF2, TMEM265, LHPP, CD320, PHF20, RAD18, DTL, NEK7, OLFML2B, TFR2, RNF213, GABPB2, SMARCD3, ATCAY, MAPKAPK3, EARS2, UNC5B, RYR2, RNF14, CDCA8, FOXO6, LDHD, SLC35B3,
YBX1, TMEM208, SNX2, MLST8, CEP128, SPICE1, CENPV, RPL23

Set: LARP6
La ribonucleoprotein domain family, member 6.  (NCBI Entrez Gene Database, 55323)
